CPC011 A549 6H-loteprednol-10.0
Homo sapiens, Enrichr library LINCS L1000 Chem Pert

Set type: genes differentially expressed after treatment with a drug or compound
Resource: https://clue.io/

Up-regulated or higher (102):
- ABCD3 (ATP binding cassette subfamily D member 3)
- ADAP1 (ArfGAP with dual PH domains 1)
- ADCYAP1 (adenylate cyclase activating polypeptide 1)
- ADH5 (alcohol dehydrogenase 5 (class III), chi polypeptide)
- ADRA2A (adrenoceptor alpha 2A)
- ADRA2B (adrenoceptor alpha 2B)
- ADRB3 (adrenoceptor beta 3)
- AP1M2 (adaptor related protein complex 1 subunit mu 2)
- APOE (apolipoprotein E)
- AREG (amphiregulin)
- ARFIP1 (ARF interacting protein 1)
- ARID5B (AT-rich interaction domain 5B)
- ASB4 (ankyrin repeat and SOCS box containing 4)
- ATF4 (activating transcription factor 4)
- ATOSB (atos homolog B)
- AURKA (aurora kinase A)
- B9D2 (B9 domain containing 2)
- BTBD2 (BTB domain containing 2)
- C11orf71 (chromosome 11 open reading frame 71)
- C14orf93 (chromosome 14 open reading frame 93)
- CACNG5 (calcium voltage-gated channel auxiliary subunit gamma 5)
- CCDC59 (coiled-coil domain containing 59)
- CCDC91 (coiled-coil domain containing 91)
- CCNB2 (cyclin B2)
- CNOT3 (CCR4-NOT transcription complex subunit 3)
- CNOT8 (CCR4-NOT transcription complex subunit 8)
- COL4A3 (collagen type IV alpha 3 chain)
- CTSE (cathepsin E)
- CYTH1 (cytohesin 1)
- DKFZP434A062 (uncharacterized LOC26102)
- DLEC1 (DLEC1 cilia and flagella associated protein)
- DPF2 (double PHD fingers 2)
- DTNB (dystrobrevin beta)
- FBLN1 (fibulin 1)
- FBXL6 (F-box and leucine rich repeat protein 6)
- GP9 (glycoprotein IX platelet)
- GULP1 (GULP PTB domain containing engulfment adaptor 1)
- GYPA (glycophorin A (MNS blood group))
- HS3ST3A1 (heparan sulfate-glucosamine 3-sulfotransferase 3A1)
- HUNK (hormonally up-regulated Neu-associated kinase)
- ID4 (inhibitor of DNA binding 4)
- IDS (iduronate 2-sulfatase)
- IER3IP1 (immediate early response 3 interacting protein 1)
- IFI44L (interferon induced protein 44 like)
- IFT81 (intraflagellar transport 81)
- IGFBP1 (insulin like growth factor binding protein 1)
- IGKC (immunoglobulin kappa constant)
- IL16 (interleukin 16)
- IL22RA1 (interleukin 22 receptor subunit alpha 1)
- IPO7 (importin 7)
- ITGA2 (integrin subunit alpha 2)
- ITGA5 (integrin subunit alpha 5)
- ITGB4 (integrin subunit beta 4)
- ITGB5 (integrin subunit beta 5)
- ITPR1 (inositol 1,4,5-trisphosphate receptor type 1)
- JMJD7 (jumonji domain containing 7)
- KLK13 (kallikrein related peptidase 13)
- LAP3 (leucine aminopeptidase 3)
- LGI1 (leucine rich glioma inactivated 1)
- LILRB3 (leukocyte immunoglobulin like receptor B3)
- LPCAT4 (lysophosphatidylcholine acyltransferase 4)
- MYCBP2 (MYC binding protein 2)
- NOC2L (NOC2 like nucleolar associated transcriptional repressor)
- NPAS2 (neuronal PAS domain protein 2)
- NPEPL1 (aminopeptidase like 1)
- NPHP4 (nephrocystin 4)
- NPM1 (nucleophosmin 1)
- NPRL3 (NPR3 like, GATOR1 complex subunit)
- NPY (neuropeptide Y)
- NR4A3 (nuclear receptor subfamily 4 group A member 3)
- OR10J1 (olfactory receptor family 10 subfamily J member 1)
- PCDHB17P (protocadherin beta 17 pseudogene)
- PHC1 (polyhomeotic homolog 1)
- PKLR (pyruvate kinase L/R)
- PLS1 (plastin 1)
- PPFIBP2 (PPFIB scaffold protein 2)
- PRCP (prolylcarboxypeptidase)
- PTMA (prothymosin alpha)
- PTPN21 (protein tyrosine phosphatase non-receptor type 21)
- PTPN22 (protein tyrosine phosphatase non-receptor type 22)
- REEP4 (receptor accessory protein 4)
- RPA1 (replication protein A1)
- RPAP1 (RNA polymerase II associated protein 1)
- RREB1 (ras responsive element binding protein 1)
- SHTN1 (shootin 1)
- SLC5A6 (solute carrier family 5 member 6)
- SMC3 (structural maintenance of chromosomes 3)
- SMYD3 (SET and MYND domain containing 3)
- SOS2 (SOS Ras/Rho guanine nucleotide exchange factor 2)
- TAF6 (TATA-box binding protein associated factor 6)
- TCEA2 (transcription elongation factor A2)
- TCF12 (transcription factor 12)
- TLR5 (toll like receptor 5)
- TM6SF1 (transmembrane 6 superfamily member 1)
- TMEM231 (transmembrane protein 231)
- TRAM2 (translocation associated membrane protein 2)
- TRIM13 (tripartite motif containing 13)
- UBQLN2 (ubiquilin 2)
- WNT7A (Wnt family member 7A)
- WSB2 (WD repeat and SOCS box containing 2)
- YIPF1 (Yip1 domain family member 1)
- ZNF329 (zinc finger protein 329)

Down-regulated or lower (55):
FDFT1 HMGCS1 PTK2B CFTR DOCK6 SFN SH3BP5 IGHA1 ARMC9 XBP1 CDK10 C6orf62 LCOR DBH BLOC1S1 DNAH9 NPC1 HSPA1A APOC1 RAC2 AGPAT4 CARMIL1 IL6ST SLC30A10 CHL1
ZNHIT2 CDHR1 GDPD5 NPR2 GTF2E2 ZSCAN12 SNHG20 CREM HLA-DRA CLEC4M ZNF783 GYG2 UTP25 CD36 NOS3 ANKRA2 NFKBIE SYK KCNJ12 PLSCR4 EGFR ZNF79 ZNHIT6 CLPTM1 AQP1
ZSCAN16 ECEL1 GAPDH ZNHIT3 ARHGAP35
